Idazoxan
Homo sapiens, Enrichr library LINCS L1000 Chem Pert Consensus Sigs

Set type: genes differentially expressed after treatment with a drug or compound
Resource: https://maayanlab.cloud/sigcom-lincs/#/Download

Up-regulated or higher (248):
HNRNPK, RAPGEF5, ZNF512B, PLK2, KCNMA1, FBXO21, WASL, ANKRD11, SMC1A, SDC2, LIMCH1, ITGA8, PLEKHB2, SCG2, CALB1, UBQLN2, STEAP3, UBE3A, MAB21L4, MAGEA12, SLC24A3, ARG1, MARCKS, TNFRSF21, WFDC1,
SLC39A8, CLPX, WBP11, INSR, BPHL, ZNF580, PLLP, JAG1, SERPINA1, MMD, GBA3, ADM, MMP9, IGF2BP3, ACOX2, PNMA2, SHB, CRISP3, STXBP2, TRIM14, EPB41L3, MYO1C, DSG3, IGFBP5, KIF20A,
FN1, APOB, TNFAIP3, SCO2, S100A9, RBPMS, DDX10, GDF15, FAM120A, AHSP, PPP2R5E, CARM1, ECT2, NOL3, SERPINB4, TFRC, DPYSL2, NRXN3, TBX2, HBB, CDR2L, CRYM, TCIM, VCL, AFP,
SPRED2, ESR1, AHSG, CENPF, COL6A1, ECM1, TMEM100, CST4, TNS1, NR2F6, PTPN13, P2RX5, PCGF2, SFRP1, PIPOX, MMP11, NPTX2, KTN1, EIF1AX, PXDN, RRM2, CALML5, PI3, CHST1, FZD2,
WNT5A, MID1IP1, ATP6V1B1, TSPAN7, GPRC5A, C7, STARD3, AKAP1, POLR1D, TGFA, CIAO3, PCLO, RGS4, CCNB1, ISG20L2, PRODH, MRPL57, FILIP1L, ZCCHC2, PRSS12, IGF2BP2, RHCG, DUSP7, KIF23, TUBB2A,
PIP, SLC2A3, MKNK2, RAB25, MRPL34, MREG, PNMT, KIAA0040, FAM131A, DEFA4, CENPE, CRK, ZBTB16, PHLDA1, LAMP3, OGDHL, CALCOCO2, IARS2, LRRFIP1, FGFR3, PAH, CTDSPL, RHOB, ME2, SPRY2,
PFKFB3, PLAT, JMJD6, ABHD6, MYH10, CEACAM6, UBE2G1, L1CAM, BHMT, DDX3X, NPTN, TLN1, HIGD1A, SUN1, EIF4G1, ISG15, AKAP11, TBC1D9, RGS5, ARHGEF4, STC1, ATP8B1, CST1, SLC1A1, CD74,
PMEPA1, SORBS2, CHGB, SPRR3, THAP11, PDZK1IP1, SEC62, ENAH, KRAS, PLN, EPHA2, DES, FOSB, PDLIM3, LPP, EFHD1, SPINT1, SWAP70, GRB7, CYCS, TGFB1I1, S100A7, BMP2, OLFM1, IFRD2,
MAP1S, ACTG2, CCDC88A, RFTN1, PCTP, AQP3, CERK, PDE4A, DIPK1A, RGCC, SGK1, ZMIZ1, CYB5A, APOA2, C6, PITX1, AGRN, CA12, S100A8, YTHDF1, SERPINA6, CD44, PLIN3, PALLD, ZMYM2,
SPRR2B, TOB1, PSD3, FGF13, CXADR, TPM4, EPB41L2, AK4, PCNA, TUBB4B, RPA1, DUSP10, PLCL1, GALNT14, CNN1, BICD2, S100A14, NPY1R, SYNGR3, ZNF281, ZDHHC11, PPFIBP1, UCKL1

Down-regulated or lower (243):
ACLY, ACYP2, ADAM28, ADAMTS1, ADAMTS5, ADD3, AHCYL2, AIM2, AKR1B1, AKR1C1, AKR1C2, AKR1C3, ALDH1A1, ALG8, APLP2, APOBEC3G, AQP1, ARAP2, ARCN1, ARPC1B, ASXL2, ATP2B4, ATP7A, AZGP1, BAD,
BHLHE41, BIN1, BIN2, BTG1, CAPG, CASP1, CASP10, CCDC90B, CCL4, CCL5, CCN3, CCR7, CD2, CDH17, CDKN1C, CHI3L1, CKLF, CLDN3, CLEC2B, CLIP2, CLU, COL14A1, COQ8A, CPA3, CPS1,
CREB1, CRYAB, CSTA, CTSK, CTSO, CXCL11, CYBA, CYBB, CYBRD1, DACH1, DCN, DDOST, DHRS1, DKK2, DNAJA3, DNAJC12, DNAJC15, ECHDC1, EED, EEF1D, EGFL6, EGR2, EIF1AY, EIF5A, ELF5,
ELP5, EPB41L4B, EPCAM, EPHB2, FABP7, FCGBP, FMO2, GABRP, GBP2, GLRX, GPAA1, GPN1, GPR18, GPX2, GRAMD2B, GSTM3, GTPBP8, GZMA, GZMK, HLA-DMA, HLA-DPB1, HMGCL, HSPA6, HTATIP2, ID1,
ID4, IFITM2, IFT57, IGFBP2, IRF1, IRS2, ITGBL1, JCHAIN, KCTD14, KLHDC2, KLK5, KRT17, KRT5, LACTB2, LAPTM4B, LCP1, LDOC1, LEF1, LGALS1, LGR4, LGR5, LPL, LPXN, LSM2, LTBP3,
LTF, LXN, MALL, MAMLD1, MATN2, MCTS1, MDFIC, MET, MFAP2, MFNG, MLPH, MMP7, MT1E, MT1F, MT1G, MT1H, MT1HL1, MT1M, MTMR11, MXRA5, NFATC3, NMB, NOTCH2, NPC2, NQO1,
NR3C1, NRCAM, OAT, OLFM4, OXTR, PAK1, PAN2, PFDN5, PFKL, PGD, PLA2G2A, PLAC8, PLAGL1, PLEKHB1, PLSCR3, PLXNC1, POSTN, PRAME, PRKAG1, PRMT2, PROM1, PSAP, PSAT1, PSMA1, PSMC3,
PSMG1, PTN, PTPN7, PTPRN2, PUF60, RAB27A, RAD51C, RALB, RARRES1, RFC2, RGS2, RLN1, RNF128, ROPN1B, RPS4Y1, RXRA, S100A4, S100A6, SC5D, SCRIB, SEL1L3, SELENOP, SERPINB5, SERPINB6, SERPINE2,
SGCB, SIDT2, SIRT3, SLAMF7, SLC15A2, SLC16A4, SLC26A3, SLC39A4, SLC3A2, SLC5A6, SMCO4, SNX10, SOD1, SORD, SRGN, SRPX, STAT4, STT3A, TALDO1, TFF1, TMEM106C, TMEM126B, TMPRSS3, TOMM34, TPSAB1,
TPSB2, TRAPPC3, TSPAN31, TTC39A, TXNIP, U2AF1, UCHL1, UVRAG, VTCN1, WASHC5, XPNPEP1, YME1L1, ZBED2, ZDHHC6, ZIC1, ZNF518A, ZNF7, ZSCAN31
